Organism: Homo sapiens
Source: Harmonizome dataset CMAP Signatures of Differentially Expressed Genes for Small Molecules
Set type: small molecule perturbation
Association: gene-small molecule associations by differential expression of gene following small molecule perturbation
Measurement: gene expression by microarray

Increased expression (96):
ACOT11 AGXT ALOX5 ARHGAP33 ARSL B3GALT2 BMX CAPN9 CD163 CD200 CD28 CD79A CDKL1 CLEC10A CLTA COL3A1 CSN3 CYP2U1 CYP3A43 DDO DLGAP1 DSC1 DUSP7 EBF2 FAM30A
FAM66D FCAR FETUB FGB FOXE1 GNGT1 GPR35 GPR37L1 GRIA1 GRM1 GULP1 H3C11 HGD HRG HTR5A IGL IGLL3P KCNE1 KCNH1 KIF25 KLK7 KRTAP1-3 KRTAP5-9 LMOD1 LY9
MAF MAGIX MNMIP1 MTHFR MUC4 MYCNOS MYOZ2 NEK9 NHERF2 NOL4 NRXN3 NTRK3 NUMA1 OR1A2 ORM1 P2RX7 PACRG PCDHB17P PCSK6 PIK3C2G PLEK PLVAP POU1F1 PROC PRRX2
PSG11 PTCH2 RCE1 SCN2B SFRP5 SH3GL3 SLC16A4 SLC26A10P SLC9A3 SPINK5 SV2B SYCE1L TAT TBX21 TBX6 TCIM TNFSF11 TTC9 ZBTB7A ZNF208 ZNF219

Decreased expression (100):
ABCB8, ACTG2, ADGRG2, ADTRP, AOC2, ARHGAP24, ARID3A, ARL14, ARSJ, ASPSCR1, BACH2, BGLAP, BNC1, CATSPERZ, CCNJL, CCS, CEP112, CEP131, CFAP45, CFAP69, CHCHD7, CHEK2, CILK1, CLDN11, CNIH3,
CSRNP3, CTC1, CYP7B1, DDX31, DIPK1A, DYNC1I1, ENOX1, ERO1B, EYA4, FANCC, FZD3, GABPA, GABRA2, GID4, GLDC, GLI3, GPATCH2L, GRAMD1C, GSAP, HERC6, HIRA, HIVEP3, HOXA1, IFI6, IRF6,
ITPKB, JCAD, JHY, KIAA0753, KLHL3, KRT34, LLPH, LRRC61, LTC4S, MRM1, MX1, MYO15A, NDP, NR1H3, OSR2, PAK3, PAK6, PALMD, PDE8B, PLA2G4A, PLA2G7, PLAC8, PLCD1, POLL, PPP1R3C,
PRKAA2, PRPH, PRR4, PRSS8, RGS17, RPL23AP32, RTL10, SAMSN1, SEC14L2, SIX1, SMUG1, ST3GAL5, TBC1D22B, TBKBP1, TESK2, TEX15, TMEM53, TXLNG, WDR91, ZFP30, ZNF140, ZNF34, ZNF41, ZNF492, ZNF74

Gene list: buflomedil-4258
